Set: KCNB1
Species: Homo sapiens
Database: Harmonizome dataset LINCS L1000 CMAP CRISPR Knockout Consensus Signatures
Description: potassium channel, voltage gated Shab related subfamily B, member 1. Voltage-gated potassium (Kv) channels represent the most complex class of voltage-gated ion channels from both functional and structural standpoints. Their diverse functions include regulating neurotransmitter release, heart rate, insulin secretion, neuronal excitability, epithelial electrolyte transport, smooth muscle contraction, and cell volume. Four sequence-related potassium channel genes - shaker, shaw, shab, and shal - have been identified in Drosophila, and each has been shown to have human homolog(s). This gene encodes a member of the potassium channel, voltage-gated, shab-related subfamily. This member is a delayed rectifier potassium channel and its activity is modulated by some other family members. [provided by RefSeq, Jul 2008] (NCBI Entrez Gene Database, 3745)
Link: https://ncbi.nlm.nih.gov/gene/3745
Set type: gene perturbation
Association: gene-gene associations by differential expression of gene A following perturbation of gene B
Measurement: gene expression by L1000 assay

Increased expression (249):
S100A7, CSTA, WASHC4, S100A8, NFKBIE, PDZK1IP1, TMEM45A, STK10, LCN2, DEFB1, GATM, NUSAP1, KRT14, LTF, S100A9, KRT5, FABP7, G0S2, SLC6A8, SLC1A1, MAGEA3, HILPDA, ABCG2, CETN2, DCXR,
F12, MSMO1, HBD, ADM, RPS4Y1, LINC00623, SLC2A5, BBOX1, NVL, RHCG, TBXA2R, VNN1, CRYBG1, KRT6A, GAL, LY6D, MAL, KLF10, EAF2, CAMK2N1, GNPTAB, SLC4A1, ANKS1B, SORD, KMO,
STEAP1, KRT13, RGCC, PRKACB, SERPINB9, SLC15A2, CRIP1, MREG, NQO2, CYTIP, CA12, ALAS2, HSD11B1, ANXA6, BPGM, CLCA2, SERPINB3, TNFAIP8, CCDC85B, PI3, MPO, BLNK, FASN, CALML3, PERP,
ANG, CYB5A, AQP9, ADA, KYNU, RAB4A, USP15, RBM34, ARRB2, SLC2A1, AHSP, PCOLCE2, SERPINB4, CLDN10, CSRP2, CNIH4, NUDT2, GBA3, PRPF4, DNTT, PRDX4, HTATIP2, MPC2, FXYD2, TBC1D31,
IL15, PPDPF, KRT1, SLC39A8, APOBEC3G, GCHFR, ST3GAL6, SLC5A6, GYPC, AMMECR1, BLVRB, S100A2, VCAN, CDH3, CLMN, AK4, HAL, TERT, PSMD10, NSDHL, GREM1, HSPA2, PITX1, H1-2, KRT6B,
CIAO3, ATOX1, H1-10, CD300A, CLEC2B, CARHSP1, RARRES2, ARG1, PLCL2, VAMP5, SERPINB1, TCN1, ADH5, COXFA4L2, MMP12, KLK8, PTGER2, SYNE3, ISG20, NHERF1, EGLN3, FERMT1, ACTR6, IDH2, PFDN5,
PLIN2, PTPRZ1, USP3, FCN1, H2AZ2, CD48, P4HA1, COMMD8, FHOD3, TADA2A, FBXO28, MCTS1, DERA, OSBPL8, CA9, TENT5C, ZNF185, ITGAE, SELENOT, BCL2A1, KRT15, TXN, MTARC2, PLEK, CLEC11A,
GUK1, FGGY, LCP1, KHDRBS3, MAT2B, DRC9, SERPINB5, TUBB2A, ENO2, BRINP3, SLC3A1, GZMB, SGCB, NXT2, ITM2C, SEPHS1, L1TD1, RLIG1, NUP37, CCL5, MSRB1, CALML4, SLC47A1, CEP15, CALML5,
TRAPPC2L, SPRR3, WFDC1, CDK14, HMBS, CPOX, AQP3, FLT3, XPO7, BAMBI, SLC12A1, TSNAX, LRRN3, FGB, HSDL2, CBR4, KDM5D, POLR2D, ALDOB, SORL1, BIRC3, CYB561, SLC22A4, JPT1, RSL24D1,
BIN2, SLC31A1, CD52, APOC2, CCND2, IL27RA, SRP72, ASB13, PAH, DCUN1D4, AZIN1, TP53TG1, SPRR1B, MME, ATG4A, S100A12, TCL1A, HOPX, ECHDC3, HMGB3, SAMSN1, PDCD10, HSP90B2P, BIRC5

Decreased expression (250):
DYNLL1, PTGS2, LGALS3BP, SLIT2, ADI1, RTN2, BTBD3, MET, DOCK9, RHOBTB3, TENT5A, GNAS, TGFBI, LMO3, CLIC5, MSLN, FRS2, DNAJA3, MYOF, TFPI2, ANKRD10, ZBTB38, GSN, PHACTR2, NKX2-1,
CADM1, MGP, SCG5, MICAL2, PPP1R13B, ADGRF5, GRIA2, TM4SF1, TNNC1, HOMER1, FN1, MEG3, BEX3, OLFML2A, EMP1, LIMCH1, TIMP1, REEP1, MYH10, TGFBR2, MTUS1, PNMA2, ATP9A, PEG10, EFNB2,
SPOCK1, ALCAM, LMNA, WIF1, IL1R1, IFI6, GPRC5A, AGAP1, SFTPB, XIC, CKM, BEX1, PCP4, CD55, VWF, ARHGAP44, CFB, BCAT2, RNASE1, PLK2, PEG3, SASH1, SLC26A2, STK39, PLAT,
PCDH9, GPNMB, TNNI2, RYR1, SOX11, KLHL41, NEFM, AMOTL2, APOLD1, MYBPC1, KLF5, NR4A2, FBXW12, ENPP2, ATP8B1, A2M, STC2, PTPRN2, TTN, MN1, ZNF91, CACNA2D2, LY6E, KCNJ2, ETS2,
RGL1, CLDN3, AKR1C2, IL6, TNNT1, ATP8A1, LOXL2, MAP4K4, PLCB4, KIF5B, COLEC12, CPE, SNAP25, MYL1, LRIG1, PRKCZ, FUT8, NAV2, RELB, EXT1, MX1, SFTPC, PLCE1, BST2, SGK1,
C3, UGDH, PDGFC, NOTCH2NLA, PMP22, KAZN, MX2, ADCY9, CST3, NR4A1, ZNF160, CLSTN2, NBPF10, IFIT1, RRBP1, IFI44L, KRT18, YAP1, IRS1, LAMP3, GOLGA8A, BMP2, SPRY2, PIEZO2, TAC1,
PTPRD, SIX1, ALDH1A3, TNNC2, SFTPA2, GNA11, CNN3, MPPED2, RPS6KA5, MGLL, OSMR, PLXNA2, MMP2, FBN1, WEE1, TIMP3, ZNF721, AHR, TIMM22, MYL11, SFTPD, SV2C, CPNE1, DAPK1, FGF9,
MYH11, NOVA1, EGR3, GAREM1, TRIO, TPBG, DCBLD2, CYP4B1, TRIM44, TNNI1, HNRNPA3, AUTS2, GPC3, MAGEF1, RGS5, CNOT7, SCARB2, TNFRSF10B, MPRIP, DCLK1, NEFH, NEAT1, DDX42, PCDH17, SKIC2,
SEMA6A, SLCO3A1, TLE4, COL15A1, HSD17B14, ZNF512B, EPS8, WASL, RBMS1, PDE4DIP, GASK1B, PPP2R5E, GLRB, PGC, MDM2, AKR1C1, PLEKHM1, HIPK3, GGTLC1, S100A6, CCN2, MYH9, GABRE, SLC34A2, AHCYL1,
ATXN7, FIS1, CHGB, STIP1, TACC2, MAP2K7, C1orf56, CTSL, SLC7A11, CDH11, ADAMTS1, SEMA3C, MMP14, SLC7A1, MXRA7, HSPB8, RYBP, SERPINB8, CD320, TCIM, ID1, EPAS1, CACNA1D, APLP2, ABCC3
